Organism: Mus musculus
Source: Enrichr library RNAseq Automatic GEO Signatures Mouse
Set type: genes differentially expressed between conditions of a GEO RNA-seq study

Up-regulated or higher (250):
Gar1, Alcam, Prelid3b, Tdg, Psmb7, Serpinb9, Sfxn1, Kpna2, Galk1, Psat1, Cish, Trim28, Cd200, Hdlbp, Clic4, Ywhae, Kpnb1, Dennd5a, Eif4h, Prmt1, Fam98b, Prmt5, Ccl4, Golt1b, 9530068E07Rik,
Anp32e, Cad, Nudcd1, Bcl2l1, Pomt2, Mapkapk2, Ptma, Rilpl2, Pold2, Hmgcs1, Tnfrsf4, Cdk4, Psma4, Blmh, Hspe1, Nutf2-ps1, Stoml2, Prps1, Ddb1, Bhlhe40, Gmps, Supt16, Alyref, Eif2a, Far1,
Nelfe, Eftud2, Psmd1, U2af1, Umps, Cpsf2, Ifit1, Hdgf, Slc25a1, Acaca, Gfpt1, Icam1, Tfrc, Gsr, AI314180, Rangap1, Nfkb2, Erh, Aebp2, Orc2, Nup155, Nasp, Cpd, Cd24a, Nampt,
Txnl1, Aars1, Ahsa1, Psmd7, Zbtb10, Atf3, Grap, Psmd2, Nap1l1, Hk2, Pmepa1, Hnrnpa1, Sap30, Canx, Ran, Cxcl10, Dusp16, Lta, Lemd3, Dctd, Glrx3, Tfdp1, Hsp90aa1, Obi1, Slc6a6,
Gadd45b, Trim25, Ranbp1, Usp1, Impdh2, Stip1, Psma5, Swap70, Tkt, Npat, Lrrc8d, Hat1, Rcc2, Bcat1, Nfat5, Ybx3, Nme2, Alg8, Smo, Prnp, Pspc1, Anp32b, Ckap5, Ndc1, Rbbp8,
Rpn1, Nrn1, Mix23, Trim37, Tnfrsf18, Hnrnpab, Psmc1, Lad1, Cyp51, Lonp1, Dusp4, Nudc, Hmga1, Snrpd2, Npm1, Ybx1, Hspd1, Nucks1, Shmt2, Seh1l, Rcc1, Arl8b, Cul2, Erhrt-ps, Rnf19b,
Pa2g4, Pgam1, Tpst1, Sms-ps, Prpf31, Isg15, Suz12, Kpna3, B4galt5, Ppa1, Hsp90ab1, Litaf, Idi1, Rbbp7, Elp5, Pbdc1, Akap1, Nup160, Inf2, Plagl1, Banf1, Slc19a2, Jpt2, Ifnb1, Fkbp4,
Mars1, Fabp5, Gfm1, Snrpd1, Scarb1, Mthfd1, Tcp1, Khsrp, Nup93, Hirip3, Plagl2, Cd83, Lsm2, Zwint, Usp37, Gls2, Pabpc4, Eif2s3x, Gtf2e2, Rps27l, Ifih1, Nfkbie, Il2rb, Gm13461, Tnfsf8,
Fam162a, Cgas, Tnfrsf10b, Prdx1, Srsf1, Marcksl1, Pfas, Mthfd2, Dennd4a, Ak2, Bax, Nup133, Gars1, Cdk6, Ndufa12, Tm9sf4, Chsy1, Nup62, Bsg, Hspa9, Smarcc1, Nefh, Sfmbt1, Snx9, Snrnp35,
Pmpca, Ddx1, Nup205, Psmb2, Lzic, Pdap1, ADSS, Pomp, Cdc34, Spire1, Pebp1, Ints2, Dctpp1, Mthfd1l, Hnrnpa2b1, Rbmxl1, Atp5f1b, Cdca7, Vcp, Rgs1, Il2ra, Pkp4, Fh1, Mif, Ung

Down-regulated or lower (250):
Aak1 Abcg1 AC109138.1 Acap1 Acp3 Acp5 Acss1 Acvrl1 Adamts10 Adamts14 Add3 Adgre5 Adrb2 Akap8l Alkbh4 Ampd1 Arhgap29 Arhgap4 Arhgap45 Arhgef1 Arid4a Arl5c Armc7 Arrb1 Arrb2
Art2b Ass1 Atf7ip Atp11b Atp1b1 Atp1b3 Atp2a3 Axin2 B3galt4 Bambi-ps1 BC021614 BC029214 Bcl9l Cacna2d4 Cacnb1 Card6 Carns1 Ccm2 Cd1d1 Cd200r1 Cd37 Cd3e Cd3g Cd55 Cdc42se1
Cited2 Clec2i Cmah Coro7 Cox7a2l Crebl2 Ctse Cyp2s1 Dbp Dctn6 Dedd2 Dennd1c Dgka Dgkz Dnah8 Dnajb1 Dock2 Dtx1 Dusp10 Eeig1 Ehd3 Esyt2 Ets1 Eya2 Fam193b
Fam98c Fgd3 Fhip2a Filip1l Flna Flot2 Fmnl1 Fos Foxo1 Foxo4 Frat1 Fry Fxyd5 Gabrr2 Gadd45a Galnt10 Gdi1 Ggt5 Gimap1 Gimap9 Gm11346 Gmfg Gpr146 Gpsm3 Grap2
Grk6 Gsn Hba-a2 Hdhd5 Hectd4 Hsd17b8 Hsdl1 Hvcn1 Igfbp4 Ighg2b Il17ra Il6ra Itga4 Itga6 Itgb7 Itpr3 Izumo1r Jak1 Jakmip1 Junb Kifc2 Klf3 Klhl17 Klhl6 Lats2
Ldb1 Leprotl1 Limd2 Lime1 Lpar6 Sap25 Lrrc75b Lrrc8a Ly6c1 Lypd6b Macf1 Man2a2 Mast3 Mbd6 Mctp2 Mex3b Ms4a6b Mtss1 Mturn Myh9 Nacc2 Nfic Nlrc3 Tec Osbpl9
Otulinl Pacs1 Paqr7 Parp4 Pdlim4 Pea15a Pecam1 Ggt1 Phf1 Pik3ip1 Pip5k1c Plcb2 Plcg1 Plekhg2 Ppdpf Ppm1j Ppp1r3f Ppp1r9b Ptpn18 Rab37 Rabac1 Ramp1 Rapgef4 Rasa3 Rasgrp2
Rflnb Rgl2 Rhoh Rinl Ripor2 Rnf166 RP23-41B18.5 Rpl13a S1pr4 Scml4 Selenop Sesn1 Sgk3 Sgms1 Sh3kbp1 Sh3pxd2a Sit1 Skap1 Slc12a7 Slc14a1 Slc16a5 Slc28a2 Slc36a1 Smim14 Smpd5
Smpdl3a Snrk Snx14 Socs3 Sorcs2 Spn Ssh2 Stk38 Sun2 Syne1 Tcp11l2 Tdrp Tecpr1 Tesc Timp2 Tk2 Tln1 Tlr1 Tmc6 Tmc8 Tmem63a Tmem71 Tmsb10 Tnfaip8l2 Tnfrsf26
Tob1 Tpcn1 Trbc1 Trbc2 Treml6 Tsc22d3 Tspan14 Tspan32 Txk Txnip Ucp2 Ulk2 Usp3 Vamp1 Vipr1 Xylt2 Ypel3 Ypel5 Zc3h6 Zfp260 Zfp36l2 Zfp831 Znrf1 Zrsr2-ps1 Zyx

Set: Quantitative Stimulated Sting Ligands GSE104725 1
Study: GSE104725
